# Brucella abortus_mouse_splenocytes_GDS2859_microbe:216

Organism: Mus musculus
Source: Enrichr library Microbe Perturbations from GEO
Set type: genes differentially expressed after infection
Resource: http://www.ncbi.nlm.nih.gov/geo/

Up-regulated or higher (254):
1110038B12Rik Prss3b 5830407E08Rik 5830436I19RIK 5830469G19Rik 6330407A03Rik 9030425P06Rik 9530029O12Rik 9930031P18Rik A130040M12Rik A130071D04Rik A230071A22Rik Abhd17b Actr2 Amy2a4 Anp32b Apoo Atp1b3 Atp5mc3 AU020206 AW555355 Baz1a Birc2 Birc5 Btf3
Btg1 H2-T11-ps Cacybp Calm1 Ccdc85b Ccl19 Ccl21a Ccn2 Ccnl1 Cct6a Cd69 Cd72 Cdca7l Cela3b Chordc1 Clk1 Clps Cotl1 Cox7a2l Cpb1 Cxcl13 Cxcr4 Rtl8a Ddit4 Ddx5
Dnaja1 Dnajb1 Dnajc7 Drg2 Dtx3l Dynll1 Ebi3 Eef1a1 Eef1b2 Egln2 Eif1 Eif2s3x Eif4a2 Eif4g2 Eif5a Ep300 Ero1a Errfi1 Fam168b Gbp10 Gbp2 Gbp6 Gbp7 Rps18-ps6 Gm10268
Gm10335 Gm10923 Gm11847 Gm12191 Taf9-ps Gm13430 Rpl37rt Gm16409 GM19420 GM19558 Gm19579 GM20253 Gm3150 Gm4354 Gm5805 Gm6402 GM6453 Gm6607 Gm6788 Gm8203 Gpat4 Gpx3 Gramd1a Gvin1 H2-L
H2-Q6 H2-Q7 Helz2 Hmga1b Hmgn2-ps1 Hnrnpa2b1 Hnrnph1 Hnrnpm Hspa5 Hspa8 Hspd1 Hsph1 Ifi205 Ifi47 Ifit1 Ifit2 Ifit3 Igkv8-30 Igtp Iigp1 Il7r Irf1 Irf7 Irf8 Irgm1
Irgm2 Ivns1abp Kcnj11 Klf2 Klhl6 Kxd1 Lage3 Lat Lbr LOC100044627 LOC100503721 LOC100505062 Ltb Ly6a Map3k1 Mat2a Mbd6 Mcl1 Med18 Mlxip Ifi211 Morf4l2 Mrpl20 Mrpl40 Mycbp2
Nabp2 Ndufa2 Nfkbia Nlrc5 Nop56 Nrros Ogfod2 Pdcd4 Pdk4 Pgk1 Phldb1 Plac8 Plcxd2 Pnlip Pom121 Pou2af1 Ppp1r21 Prss2 Try5 Psme1 Psme2 Ptpn1 Ptpn22 Rad21 Rc3h1
Rnf213 Rpl10a Rpl13 Rpl13a Rpl14 Rpl17 Rpl18 Rpl21 Rpl23 Rpl23a Rpl27a Rpl3 Rpl34 Rpl35 Rpl35a Rpl37a Rpl38 Rpl39 Rpl5 Rpl9 Rplp0 Rplp1 Rplp2 Rps10 Rps11
Rps12 Rps13 Rps15a Rps20 Rps21 Rps23 Rps24 Rps26 Rps27a Rps28 Rps29 Rps3a1 Rps4x Rps6-ps2 Rps6-ps4 Rps9 Rsl24d1 Serinc3 Serpina3g Sesn1 Sesn3 Sf1 Slc38a2 Snrnp40 Snrpe
Snx17 Sorl1 Srsf7 Stat1 Stk4 Stx5a Tfeb Tgtp1 Tmbim6 Tmsb4x Tnfrsf13c Tomm20 Tor2a Tpt1 Tra2a Trim30a Tsc22d3 Tspan33 Tuba1b Ube2v1 Vamp1 Wbp1 Wbp2 Wdr82 Xlr4b
Ywhae Ywhaz Reg1 Zfp36l2

Down-regulated or lower (346):
Gm8225, Brk1, Ndufv3, Lgals1, Hnrnpab, Lpl, Pld3, Cd5l, Ctla2a, Serpinb1a, Coch, Tns3, Lgmn, Ctse, Lyz2, Oga, Cd79a, Arhgdib, LOC433053, Vmp1, Ubc, Uqcrb, Lmo2, Spic, Csrp1,
Ear2, Iglv1, Zc3h12d, Eif4a1, Apol7c, Blvrb, Snrpd2, Neurl3, Snrnp27, Cd9, Egr1, Actb, Nop53, Ctsd, Erdr1x, Dek, Rpl18a, Treml4, Cox4i1, Pold4, Ctsc, C1qb, Igkv6-25, Cd99, Chrac1,
Ccl5, Lilrb4a, Fcmr, Ppp1cc, Lamp2, Mrc1, Il4i1b, Srp72, Kctd12, Btla, Ppp2r1a, Slc40a1, Ca2, Lst1, Pilrb1, Alas2, Akr1a1, Ech1, Hsd17b12, Sem1, Kdr, Ctrb1, Exosc5, Sdhaf4, Isca1,
Cfd, Ighg2b, Id3, Hbb-b1, Ccdc71, Ighg, Clec4n, Anxa1, Bgn, Gapdh, C1qc, Add3, Pdap1, Ghitm, E030016H06Rik, Man1a, Sec61g, Gimap6, Ost4, Atox1, LHFP, C1qa, Wipf1, Pfn1, Plvap,
Rps15, Itgb2, Gpx4, Ltv1, H2-Ab1, Lamtor1, Cd52, Col4a1, Kmo, Ahsp, Bpgm, Arpc3, Fus, Cerk, Gpx1, Trf, Ppp1ca, Tax1bp3, Prpf8, 6720475J19Rik, Idh3g, Malat1, Dars1, Psmd14, Igf1,
Alox5ap, H2ac18, Ccnb2, Clec7a, Ndufs8, Morf4l1-ps1, Marco, Apol7a, Ccr6, Ngp, AY036118, Iscu, Ifi30, Ppp4c, Pdia3, Selenop, Igkv12-46, Lsp1, P2ry13, Rnf167, Atp5pf, Myl12a, H3f3a, S100a8, Cd83,
S100a6, Lgals3, Adipoq, Cyb5a, Gm10709, Itm2b, Rpl7a, Tnfrsf13b, Sqstm1, Igfbp7, Gm4076, Cox5b, Mpc1, Ap2b1, Eif3h, Psma2, Ucp2, H2az1, Cst3, Il18, Camp, C3, H2bc4, Pira1, Ppbp,
Sap18b, Cd81, 9530053H05Rik, Magoh, Cd74, Supt4b, Mpeg1, Cdc42, E330020D12Rik, S100a11, Morf4l1, Dstn, Mef2c, H2-DMb2, Hnrnpu, Grn, Snca, Bnip3l, Txndc5, LOC100048552, Swap70, Rac1, Neat1, Rdh10, Cd79b,
Snrpf, Cd24a, Ctsb, H2bc22, Npm3-ps1, Ldha, Gm8894, Iglc2, H2ac23, Apoe, Pla2g2d, Dynlrb1, Fcgr3, Gabarap, Hebp1, 3930401B19Rik, Ndufb4, Psmd8, Tmsb10, Tmem71, Emp3, Parp2, B2m, Dusp6, H4c3,
Actn4, Cd55, Gm12481, Igh-VJ558, Arl2bp, Coro1b, Efhd2, BC028789, Gnai2, BC094435, Pebp1, Slc29a1, Clic1, Hba-a1, Ndufa13, Gpcpd1, Gypa, Cirbp, Arl6ip5, Ighg3, Gm8369, Cybb, H3f3b, Naca, Sparc,
Rpl36, Rnh1, Rpl14-ps1, Swi5, Trav9d-3, Myl9, Pf4, Casp2, Arpc4, Ppdpf, 1200016E24RIK, Fcer1g, Zfp36l1, Csf1r, H3f5, S100a9, Capza2, Calm2, H2-Oa, Ndufa3, Oaz1-ps, Arhgap15, E430024C06RIK, Creg1, Ranbp1,
Slpi, Wfdc17, Atp5f1e, Rap1b, Cd48, Plbd1, H2-DMa, Gm19980, Isg20, Clu, Rchy1, Coxfa4, Ubb-ps, Tbcb, Fcna, Ly6d, Vamp8, Ccndbp1, Igkv4-55, Lcp1, Dynlt3, Rpl32, Laptm4a, Ftl1, Fabp4,
S1pr1, Asah1, Cnbp, Tyrobp, Adgre4, Cyba, Aif1, Fech, Txnip, Stab2, Srsf5, Plek, Cd68, Col3a1, Gm16374, H2-Eb1, Crip1, Fth1, Psma7, Tmem176b, Ran, Ctsz, Ptma, Tma7, Xist,
Lpar6, Ctsh, Kcnj10, Atp5f1b, Sat1, Igsf6, Hmox1, Stap1, Serp1, Ccl6, Psap, Cox6a1, Clic4, Crlf2, Mirt1, Tasor, Nedd4, Mrps16, Atp5f1a, Cd2, Stk10

Study: GDS2859
